Organism: Mus musculus
Source: Enrichr library HDSigDB Mouse 2021
Set type: gene signatures collected for Huntington's disease research
Resource: https://www.hdinhd.org/

Genes (1215):
A4galt, Aatk, Abca13, Abcg2, Abracl, Ackr2, Acoxl, Acp5, Actn1, Adam28, Adamts14, Adamts2, Adamts20, Adamts3, Adamts4, Adamts7, Adamts8, Adamtsl2, Adcyap1, Adgra1, Adgrb1, Adgrb2, Adgrg4, Adh7, Adm,
Adprhl1, Adra2a, Adtrp, Aebp1, Afap1, Agbl4, Agtr2, Agxt, Ajuba, Ak5, Akap12, Akr1a1, Akr1b7, Alb, Aldh1a3, Aldh3a1, Ankdd1a, Ankfn1, Anln, Antxr1, Anxa2, Ap3b2, Apoc1, Apod, Apoe,
Apold1, Aqp3, Areg, Arhgap28, Arhgap33, Arhgap36, Arhgap39, Arhgap4, Arhgap42, Arhgap8, Arhgdig, Arhgef2, Arhgef28, Arid5a, Arl4d, Armc2, Armc9, Armh1, Arpp21, Arsa, Arsg, Arsj, Ascl5, Asgr1, Asic4,
Aspm, Asprv1, Astl, Atcay, Atp1a4, Atp2b3, Atp6v1c2, Atp8b4, Azin2, B3galt5, B3gnt9, Baiap2l2, Bambi, Barx1, Bbc3, Bbox1, Bcas1, Bcl3, Bdkrb2, Bend6, Bglap2, Bgn, Bhlhe40, Bicdl1, Bin3,
Birc3, Birc5, Blm, Bmp8a, Bmyc, Boc, Brip1, Brsk1, Btg3, Bub1b, C1qtnf7, C2, C2cd4a, C2cd4b, C3, C3ar1, C4b, C5ar1, C7, Cab39l, Cables1, Cabp4, Cacna1b, Cacna1d, Cacna1f,
Cacna1i, Cadps, Calcrl, Caln1, Capn12, Capn5, Capn6, Casp4, Cbarp, Cblb, Cbln3, Cbln4, Ccdc13, Ccdc150, Ccdc158, Ccdc170, Ccdc185, Ccdc198, Ccdc62, Ccdc71l, Ccl11, Ccl2, Ccl8, Ccn1, Ccn2,
Ccna1, Ccnb3, Ccnd2, Ccng2, Ccnl1, Ccr10, Cd101, Cd163, Cd177, Cd28, Cd44, Cd69, Cd82, Cdc14b, Cdc25a, Cdc25b, Cdc42bpg, Cdc45, Cdc6, Cdc7, Cdca2, Cdca3, Cdca5, Cdcp1, Cdh17,
Cdh19, Cdh3, Cdh8, Cdhr1, Cdk15, Cdkl1, Cdkl3, Cdkl4, Cdkn2a, Cdr2, Ceacam19, Ceacam20, Cebpa, Cebpd, Celf6, Cenpf, Cers3, Cers4, Ces4a, Cfap20dc, Cfb, Cfhr1, Cgnl1, Chac1, Chd5,
Chek1, Chek2, Chgb, Chmp1b, Chpf, Chrdl1, Chrm3, Chrnb4, Chrng, Chst1, Chst5, Chsy1, Cib2, Cilp, Ckap2, Ckap2l, Clcnkb, Cldn1, Cldn19, Cldn6, Clec11a, Clec18a, Clip3, Clstn2, Clstn3,
Clvs1, Cmip, Cnga4, Cnih3, Cnpy1, Cntn1, Cntn4, Cntn5, Col11a1, Col12a1, Col14a1, Col16a1, Col18a1, Col19a1, Col1a2, Col23a1, Col2a1, Col6a2, Col6a3, Col8a1, Col9a2, Coro1c, Coro7, Cpa5, Cpne8,
Cps1, Cpxm1, Cpxm2, Cpz, Cracd, Crb2, Crhbp, Crhr2, Crispld1, Crispld2, Csdc2, Csf1, Csmd1, Csmd2, Csmd3, Cspg4, Csrnp1, Cst6, Cst7, Ctnna2, Ctsk, Cxcl14, Cxcl16, Cxcl3, Cxxc4,
Cybrd1, Cyp19a1, Cyp1a1, Cyp1a2, Cyp1b1, Cyp26b1, Cyp27b1, Cys1, Dab1, Dact1, Dact3, Dapp1, Dcaf12l1, Dcaf12l2, Dcc, Dcst1, Dcx, Ddah1, Ddah2, Ddx11, Ddx4, Degs2, Depp1, Dgkd, Dhdh,
Dhrs7, Dhrs9, Diras2, Disp2, Dkk2, Dlg5, Dll1, Dmbt1, Dmp1, Dmrta2, Dna2, Dnaaf3, Dnah11, Dnah2, Dnah3, Dnah5, Dnah6, Dnah8, Dnajc22, Dnajc5b, Dpy19l1, Dpys, Drc1, Drp2, Dsc2,
Dsc3, Dtx1, Dtx4, Dusp15, Dusp2, Dusp5, Dynlt2b, Dynlt5, Dzip1, E2f1, Edil3, Ednrb, Efcab5, Efcab8, Egr2, Eif4a1, Elavl2, Elfn2, Ell2, Ell3, Elmod1, Eln, Elovl4, Elovl6, Emid1,
Emilin1, Emilin3, Eml3, Emp1, Emx2, Emx2os, Eno2, Enpep, Enpp6, Eomes, Epgn, Epha1, Epha3, Ephb2, Ephb3, Epn3, Epop, Espl1, Etv1, Etv4, Evc2, Exo1, Exoc3l4, F13a1, F2rl3,
F3, F7, Fabp1, Fabp2, Fabp7, Fam13c, Fam167a, Fam171a2, Fam180a, Fam184b, Fam228a, Fanca, Fanci, Fap, Fasn, Fbln1, Fbln7, Fbp1, Fbxo17, Fcgr2b, Fcmr, Fcrlb, Fdxr, Fezf1, Fgf5,
Fgf7, Fgfr2, Fgfr4, Fibin, Firre, Fjx1, Fmn1, Fmo1, Fmod, Fndc3b, Fndc4, Fosl1, Fosl2, Foxd1, Foxd3, Foxi2, Foxl1, Foxn4, Frem1, Frem2, Frmpd3, Frzb, Fscn2, Fsip1, Fstl3,
Fuom, Fxyd4, Fzd10, Fzd2, Gabrb2, Gadd45b, Gal3st4, Galnt5, Galntl6, Gas1, Gbp11, Gbp2b, Gbp7, Gch1, Gcm2, Gdf15, Gdf5, Gdf6, Gem, Gfra3, Ggh, Ggt5, Ghsr, Gja1, Gli1,
Glipr2, Glt8d2, Gltpd2, Gna14, Gnb3, Gorab, Gpc2, Gpr143, Gpr153, Gpr173, Gpr3, Gpr37, Gpr88, Gprc5a, Gpsm1, Gpx3, Gpx8, Grb7, Greb1, Grem1, Gria3, Grik3, Grik4, Grik5, Grin2a,
Grm1, Grm8, Grpr, Gsg1l, Gstt2, Guca1b, Gucy1b2, H2ac12, H2ac13, H2ac19, H2ac21, H2ac22, H2ac4, H2bc12, H2bc14, H2bc15, H2bc18, H2bc21, H2bc6, H3c13, Hap1, Hapln3, Havcr2, Hbegf, Hcrtr2,
Hdc, Hecw1, Hemk1, Hes6, Hey1, Hey2, Hgf, Hgfac, Hif1a, Hilpda, Hmgb3, Hmox1, Hmx1, Hnmt, Hoga1, Hoxc11, Hoxc12, Hoxc13, Hp, Hr, Hrh1, Hs3st3a1, Hs3st3b1, Hs6st2, Hsd11b2,
Hsd17b2, Hsf5, Hspa5, Hspb2, Htr7, Hunk, Icam1, Id2, Id4, Idua, Ier5l, Iffo2, Igf1, Igfbp4, Igfbpl1, Igfl3, Ighg1, Igkc, Igsf1, Igsf23, Il10, Il17b, Il17rd, Il18r1, Il1rl1,
Il1rn, Il20, Il21r, Il31, Il31ra, Il4i1, Il6, Inhbe, Insc, Insig1, Insm1, Iqank1, Iqcn, Iqgap3, Irak2, Isg20, Itga10, Itga9, Itih1, Itpkc, Itprip, Jak3, Jam3, Jchain, Junb,
Kazald1, Kazn, Kcnc2, Kcnc3, Kcnd1, Kcne1, Kcne4, Kcng2, Kcnh2, Kcnh5, Kcnh8, Kcnk1, Kcnn3, Kcns2, Kctd17, Kdm4d, Kel, Kera, Khdrbs2, Kif18b, Kif1a, Kif23, Kif24, Kif5c, Kifc2,
Klc3, Klf16, Klf6, Klrc1, Klrc2, Knl1, Krt17, Krt19, Krt32, Krt7, Krt81, Krt83, Krt86, Ksr2, Ky, Kynu, L3mbtl4, Lama2, Lamp5, Lancl3, Lcn12, Lcn15, Ldhb, Ldlr, Ldlrad3,
Lefty1, Lefty2, Leng9, Lgi2, Lgr6, Lhfpl1, Lif, Lilra5, Limk2, Lingo2, Lipf, Lipg, Lmnb1, Lmntd2, Lmo3, Lox, Loxl2, Lpar1, Lrg1, Lrguk, Lrig3, Lrrc1, Lrrc17, Lrrc4c, Lrrc74b,
Lrrc75a, Lrriq4, Lrrn1, Lrrn3, Lrrtm1, Lsamp, Ltk, Lum, Ly6g6d, Ly75, Ly9, Lypd5, Lypd6, Maff, Maged2, Map1b, Map3k14, Map3k7cl, Map4k1, Map7, Map9, Mapk15, Mapk8ip1, Mapk8ip2, Marveld1,
Mast4, Matn3, Mc1r, Mcm10, Mcrip1, Mctp2, Mdfi, Mdk, Medag, Megf10, Meis2, Metrnl, Mettl24, Mex3a, Mfsd2a, Mgp, Mid1, Milr1, Mir100hg, Mki67, Mmp16, Mmp19, Mnmip1, Mnt, Mpp2,
Mpv17, Mpz, Mrc2, Mrgprd, Mrgprf, Mroh6, Msc, Msh4, Msi1, Msr1, Mt3, Mtcl3, Mthfd1l, Mthfd2, Mtus2, Mybl1, Mybph, Mycl, Myf6, Myh10, Myh6, Myl10, Mylk, Mymk, Myo1d,
Myo3b, Myof, Nalcn, Nap1l3, Napsa, Nat14, Nckap5, Ncmap, Ndrg1, Ndst3, Ndst4, Nefm, Nek2, Neurog2, Nexmif, Nfatc4, Nfil3, Nfkb2, Nfkbid, Nfkbie, Nfkbiz, Nhlh2, Nkain3, Nkd1, Nkd2,
Nkpd1, Nlgn2, Nlrp3, Nnmt, Nodal, Nphp1, Nphp4, Nppc, Nr2e3, Nr2f1, Nr2f2, Nr4a1, Nr4a2, Nrg1, Nrxn1, Nsg2, Ntrk1, Ntrk3, Numbl, Nup210l, Nup62cl, Nxf3, Nxph2, Oaf, Oca2,
Odf2, Ogn, Oit3, Olig1, Olig2, Onecut2, Osgin2, Osmr, Otoa, Otof, P2rx4, P2ry12, P2ry6, P3h3, P3h4, Pabpc1l, Pabpc5, Padi3, Pak3, Pak5, Pamr1, Panx2, Paqr6, Parvg, Pax1,
Pcbp3, Pcdh11x, Pcdh18, Pcdh20, Pcdhac2, Pcdhb1, Pcdhb17, Pcdhb22, Pcdhb3, Pced1b, Pclaf, Pcolce, Pcp4l1, Pdcd1, Pde6b, Pdgfd, Pdgfra, Pdha1, Pdha2, Pdia2, Pdlim4, Pdzd4, Pdzrn4, Penk, Pepf,
Perp, Pfkfb2, Pfkfb3, Pfkp, Pgbd5, Pgm2, Phf24, Pip5k1b, Pipox, Pitpnm3, Pla2g4e, Plaur, Plce1, Plcxd2, Plek, Plekha4, Plekha5, Plekha7, Plekhd1, Plekhg4, Plekhh2, Plekho2, Plk4, Plp1, Plppr1,
Pltp, Plvap, Plxnb2, Pmaip1, Pmm1, Pnma2, Pnma3, Pnp, Pnpla3, Poc1a, Polq, Pon1, Popdc2, Postn, Pou4f1, Ppfia4, Ppm1e, Ppp1r18, Prkd1, Prkg2, Prl, Pros1, Prph, Prrx2, Prss12,
Prss27, Prss36, Prune2, Psat1, Psrc1, Ptchd4, Ptgds, Ptgfr, Ptgs2, Ptn, Ptpre, Ptpro, Ptprz1, Pttg1, Ptx3, Pvt1, Pxdc1, Pycr1, Rab17, Rab34, Rab3c, Rab3il1, Rab42, Ranbp2, Rap1gap,
Rarres1, Rasd1, Rassf2, Rassf9, Rbm3, Rdh10, Rec8, Relb, Renbp, Reps2, Rgr, Rgs1, Rgs10, Rgs11, Rgs16, Rgs6, Rgs7bp, Rims4, Rnase13, Rnd1, Rnd3, Rnft2, Rom1, Ror1, Rprm,
Rrad, Rrbp1, Rrm2, Rtl9, Rtp1, Rtp3, Rubcnl, Runx2, Ryr2, Ryr3, Sack1g, Sacs, Samd12, Samsn1, Sapcd2, Sardh, Sat1, Sbk2, Sbk3, Sbno2, Sbspon, Scamp5, Scara3, Scg2, Scn5a,
Scpep1, Scube1, Sdc1, Sdf2l1, Sdk2, Sec24d, Sele, Sema3c, Sema4a, Septin11, Septin5, Serp2, Serpinb12, Serpinc1, Serpine1, Serpine2, Serpinf2, Sertm1, Sez6l, Sfrp2, Sfrp4, Sfrp5, Sgms2, Sh2d2a, Sh2d5,
Sh2d7, Sh3bp4, Sh3bp5, Sh3gl3, Sh3pxd2b, Sh3tc1, Shb, Shd, Shroom2, Shroom3, Sik1, Sinhcaf, Skor1, Slamf1, Slc11a1, Slc12a7, Slc16a6, Slc16a8, Slc16a9, Slc1a2, Slc1a7, Slc22a1, Slc22a15, Slc25a22, Slc28a1,
Slc2a10, Slc2a3, Slc30a2, Slc35f1, Slc35f2, Slc35f3, Slc39a10, Slc39a14, Slc3a1, Slc41a2, Slc4a7, Slc4a8, Slc5a11, Slc5a12, Slc5a3, Slc7a1, Slc7a5, Slc7a8, Slc8a2, Slc9a3, Slc9a9, Slco1c1, Slco4a1, Slco4c1, Slitrk2,
Smim10l2a, Snai1, Snhg15, Snhg3, Snhg8, Snorc, Socs3, Sohlh2, Sorbs2, Sorcs2, Sorcs3, Sorl1, Sowahb, Sox15, Sox17, Sox3, Sp6, Spata31f3, Spdef, Spem2, Spic, Spink2, Spint2, Spon1, Spp1,
Spred3, Sptbn2, Srgap1, Srgap3, Srr, Ssc5d, Ssx2ip, St14, St6gal2, St6galnac5, Stap2, Stard5, Stc1, Stc2, Steap1, Steap2, Ston2, Strc, Stx1b, Stxbp5l, Svep1, Svop, Syndig1, Syndig1l, Syngap1,
Syngr3, Syt14, Syt4, Sytl2, Sytl5, Tacr3, Tacstd2, Taf7l2, Tamalin, Tas1r1, Tbx19, Tbx3, Tcaf2, Tceal9, Tcim, Tdrd1, Tedc2, Tex14, Tex22, Tgfa, Tgif1, Thbd, Thbs1, Thbs2, Themis2,
Tiam1, Tincr, Tiparp, Tjp3, Tlcd1, Tlcd2, Tll1, Tlr2, Tm4sf4, Tmcc3, Tmed3, Tmem119, Tmem121, Tmem132d, Tmem140, Tmem158, Tmem178b, Tmem196, Tmem198, Tmem200b, Tmem212, Tmem217, Tmem229a, Tmem236, Tmem256,
Tmem40, Tmem98, Tmprss11a, Tmprss11d, Tnfaip3, Tnfaip6, Tnfaip8l3, Tnfrsf10b, Tnfrsf11b, Tnfrsf12a, Tnfrsf9, Tnfsf11, Tnfsf14, Tnmd, Tnnt2, Tppp2, Traf2, Traf4, Tram1l1, Trim29, Trim36, Trim38, Trim62, Trim67, Trim9,
Trpc4, Trpv5, Trpv6, Tshz2, Tshz3, Tspan1, Tspan11, Tspan12, Tspan5, Tspan9, Ttc24, Ttc39b, Ttc39c, Ttc8, Ttll11, Ttll3, Tubb3, Tvp23b, Twist1, Tyrp1, Uap1l1, Ube2c, Ubqlnl, Uck2, Ugcg,
Ugdh, Ulbp1, Unc5a, Uqcrh, Uts2, Uts2r, Vat1l, Vax2, Vcam1, Vcan, Vgll3, Vmo1, Vmp1, Vstm2a, Vtcn1, Vwa3a, Vwa3b, Vwc2l, Vwce, Wee1, Wfdc13, Wfikkn1, Wnk3, Wnt10a, Wnt10b,
Wnt3, Wnt3a, Wtip, Xpnpep2, Ypel4, Zdhhc22, Zfp36l1, Zfp36l2, Zic1, Zmynd15, Znrf3, Zpld1, Zswim4, Zswim6, Zwint

Set: Myotonic Dystrophy 1 Up-Regulated Genes In Human Skeletal Muscle GSE86356
Study: GSE86356
